MYRF
Homo sapiens, Harmonizome dataset CM4AI KOLF21J CRISPRi Gene Perturbation Atlas

myelin regulatory factor. This gene encodes a transcription factor that is required for central nervous system myelination and may regulate oligodendrocyte differentiation. It is thought to act by increasing the expression of genes that effect myelin production but may also directly promote myelin gene expression. Loss of a similar gene in mouse models results in severe demyelination. Alternative splicing results in multiple transcript variants. [provided by RefSeq, Nov 2014] (NCBI Entrez Gene Database, 745)

Set type: gene perturbation
Association: gene-gene perturbation associations by differential expression of gene A following perturbation of gene B
Measurement: gene expression by RNA-seq

Increased expression (223):
SGCG, TMPRSS12, TBX22, CLEC4M, PCDHGA3, TMEM236, GATA3, ADAD2, CLEC9A, SIX1, CYP2A6, RAI2, TNFSF9, MYO1G, MMP20, NUDT18, CCDC38, RBP4, AGR2, AIFM3, SCNN1D, SLC6A20, SLC25A34, CSF1R, KRT222,
STRIT1, TTLL2, SPAAR, TRIM42, RAB4A-AS1, DRGX, WASL-DT, CRX, DYNLT4, UBE2U, GIMAP8, MYOM2, CRYAA, GYPB, CIROP, C8orf48, DLL4, MISP, CCDC83, FAM161B, TDO2, RTP5, RTP3, PRR29, OR1R1,
MPP4, TG, AIPL1, RNF151, TAS2R10, ATOH7, FAM240A, B3GNT6, SETSIP, MBLAC1, FGL2, SPINK4, MAL, RHCE, IL5, TBX3, CDK5R2, PGLYRP2, FMR1NB, PLEK2, ABCB11, OR7D2, SPRR2A, TAF9B, SMPX,
KCND3, IMPG1, OR51M1, MTNR1B, OTOS, SLC5A7, ZACN, SOX1, ABCC5, SLFN11, SMIM38, FOLR1, MYOCOS, KLHL35, TBX20, STING1, FPR1, KLF17, RGS9BP, MT3, RS1, CYLC2, SOST, DLX5, KLF2,
MAP3K19, CFP, LYPD5, QRFP, KCNA6, EFCC1, CH25H, RAB6C, SH2D1B, PMP2, OR9Q1, DES, GPR50, ZMYND10, GOLGA6B, TDRD10, GLT1D1, CDH17, MAGED4B, LRRC10, FAM135B, KLK15, LHX2, P2RX1, NRIP2,
IL19, MUC17, WNT7B, PCDHGA2, PSKH2, NIPAL4, NPFFR1, TOPAZ1, DMTN, PGPEP1L, CACNG3, GOLGA8J, CD8B, GPR61, IL33, GOLGA8K, CIB4, ATP6V0D2, CLEC1A, TGM4, LMX1A, ACKR2, ANGPTL3, GRAPL, TBC1D26,
POU3F2, MEPE, OR6B1, ABCB1, NOTO, PRRC2C, AXDND1, PEX5L, CENPB, KIF1A, REEP2, UNC5CL, MFHAS1, CALHM2, DUSP15, PTPMT1, MCUR1, BBS2, TAF5L, RASA1, BHLHE40, ZDHHC9, ADGRE2, NPAS3, TMEM39A,
HDAC6, CNDP1, ZNF446, CATSPERT, SERPINA5, MMP19, TMT1B, SHISAL2A, LBP, ARHGAP30, PNMA8C, VTCN1, SP1, STK17B, MEI1, DNAAF8, TNFSF4, ZNF875, UST, TAL2, ZNF644, KIF27, VPS54, PSMD4, ULK2,
PAQR5, RFX7, SMARCD3, FMN1, SLC27A5, MCM8, NOVA2, CCR10, RPAIN, HTT, NR5A2, DHX58, RIPK1, NISCH, PODXL2, TBCD, F13A1, RNF8, CMAS, SFXN5, FAT1, SNRNP70, BBS9

Decreased expression (123):
AP5S1, TYMP, ADAMTS9, TAS2R31, PCDH9, CERCAM, SRPRB, POLDIP2, LRRC63, CSNK2A3, H4C11, BTBD19, AHSG, SPDYE2B, SLCO1C1, MFNG, RTN4RL1, DRP2, CYP4F12, PVALEF, SMIM31, ACP4, ABO, C3orf80, DAO,
IRF4, CCDC13, LBHD1, UPK3A, BTLA, MTTP, ALOX15B, DCAF12L2, SLA, CLRN1, RANBP3L, SV2B, RASA4, GTF2A1L, LCNL1, TREH, INSYN1, ART4, CSDC2, HIGD2B, BEAN1, ZNF497, HPF1, RPL23A, FUT9,
MAP7D3, ECT2L, KCNJ3, STARD7, RBMX2, ECRG4, SLC49A3, IFT57, NXNL2, MRPL52, ZFP36L2, PP2D1, TMBIM4, CALHM6, RPS15A, PBRM1, ACAT2, PITPNM2, JPH2, RBP5, IL32, GPAT3, DCXR, MBTPS2, MTA2,
ACBD3, DUT, TSPAN18, TTLL11, PPEF1, KCNMB4, PTMS, ZNF469, BTBD3, NDUFS5, FOXH1, NFKBIA, MAP10, GLB1L3, PWP2, MFSD6, EXOC2, METTL25B, FANCF, ALX1, STRC, CCK, ELFN1, CLUL1, BTBD18,
MUC16, NRG2, RPLP2, NINJ1, LRRC19, HNRNPK, ARMCX6, C4orf51, VMA21, RHD, SLC8B1, HSPA9, NEK4, PAM16, PSMC3IP, TTF1, TFPT, ADCY2, RADX, PSMA6, CHRAC1, OSBPL6, DOC2B
